Organism: Homo sapiens
Source: Harmonizome dataset Tahoe Therapeutics Tahoe 100M Perturbation Atlas
Set type: drug perturbation
Association: gene-drug perturbation associations by differential expression of gene following drug perturbation
Measurement: gene expression by RNA-seq

Increased expression (100):
- PLOD2 (procollagen-lysine,2-oxoglutarate 5-dioxygenase 2)
- FTH1 (ferritin heavy chain 1)
- ZSWIM6 (zinc finger SWIM-type containing 6)
- FNDC3B (fibronectin type III domain containing 3B)
- KCNMA1 (potassium calcium-activated channel subfamily M alpha 1)
- ITGA2 (integrin subunit alpha 2)
- SAMD4A (sterile alpha motif domain containing 4A)
- SVIL (supervillin)
- IGFBP3 (insulin like growth factor binding protein 3)
- INTS6 (integrator complex subunit 6)
- BICD1 (BICD cargo adaptor 1)
- PMEPA1 (prostate transmembrane protein, androgen induced 1)
- PALM2AKAP2 (PALM2 and AKAP2 fusion)
- HMGA2 (high mobility group AT-hook 2)
- DDX17 (DEAD-box helicase 17)
- FMNL2 (formin like 2)
- MACF1 (microtubule actin crosslinking factor 1)
- DLGAP4 (DLG associated protein 4)
- AHNAK2 (AHNAK nucleoprotein 2)
- NPAS2 (neuronal PAS domain protein 2)
- MYH9 (myosin heavy chain 9)
- SH3KBP1 (SH3 domain containing kinase binding protein 1)
- CLIC4 (CLIC family member 4)
- IRAK2 (interleukin 1 receptor associated kinase 2)
- RAI14 (retinoic acid induced 14)
- BCAR3 (BCAR3 adaptor protein, NSP family member)
- COL5A1 (collagen type V alpha 1 chain)
- ITGB1 (integrin subunit beta 1)
- PRR16 (proline rich 16)
- DCBLD2 (discoidin, CUB and LCCL domain containing 2)
- HIVEP2 (HIVEP zinc finger 2)
- STAT3 (signal transducer and activator of transcription 3)
- ANXA2 (annexin A2)
- ARHGEF28 (Rho guanine nucleotide exchange factor 28)
- AKAP12 (A-kinase anchoring protein 12)
- CAPRIN2 (caprin family member 2)
- ITPRID2 (ITPR interacting domain containing 2)
- ENO1 (enolase 1)
- TBC1D22A (TBC1 domain family member 22A)
- SPTAN1 (spectrin alpha, non-erythrocytic 1)
- UBE2E2 (ubiquitin conjugating enzyme E2 E2)
- SKIL (SKI like proto-oncogene)
- THSD4 (thrombospondin type 1 domain containing 4)
- MAP4K4 (mitogen-activated protein kinase kinase kinase kinase 4)
- FNDC3A (fibronectin type III domain containing 3A)
- BHLHE40 (basic helix-loop-helix family member e40)
- EXT1 (exostosin glycosyltransferase 1)
- PCED1B (PC-esterase domain containing 1B)
- ABR (ABR activator of RhoGEF and GTPase)
- HPCAL1 (hippocalcin like 1)
- IMMP2L (inner mitochondrial membrane peptidase subunit 2)
- KIRREL1 (kirre like nephrin family adhesion molecule 1)
- NIBAN2 (niban apoptosis regulator 2)
- TRPC1 (transient receptor potential cation channel subfamily C member 1)
- KIAA1671 (KIAA1671)
- ASPH (aspartate beta-hydroxylase)
- PKM (pyruvate kinase M1/2)
- PBX3 (PBX homeobox 3)
- UTRN (utrophin)
- COX10 (cytochrome c oxidase assembly factor heme A:farnesyltransferase COX10)
- CTNNA1 (catenin alpha 1)
- GATAD2B (GATA zinc finger domain containing 2B)
- MAP1B (microtubule associated protein 1B)
- CYTH1 (cytohesin 1)
- IL1RAP (interleukin 1 receptor accessory protein)
- RERE (arginine-glutamic acid dipeptide repeats)
- TAF1 (TATA-box binding protein associated factor 1)
- DDX60 (DExD/H-box helicase 60)
- CMIP (c-Maf inducing protein)
- HERC4 (HECT and RLD domain containing E3 ubiquitin protein ligase 4)
- LOC112694756 (uncharaterized LOC112694756)
- HSP90B1 (heat shock protein 90 beta family member 1)
- SPOCK1 (SPARC (osteonectin), cwcv and kazal like domains proteoglycan 1)
- PAG1 (phosphoprotein membrane anchor with glycosphingolipid microdomains 1)
- ANGPTL4 (angiopoietin like 4)
- SMAD3 (SMAD family member 3)
- AGAP1 (ArfGAP with GTPase domain, ankyrin repeat and PH domain 1)
- ATP1B3 (ATPase Na+/K+ transporting subunit beta 3)
- PARD3 (par-3 family cell polarity regulator)
- PPP1R15A (protein phosphatase 1 regulatory subunit 15A)
- PRSS23 (serine protease 23)
- KLF3 (KLF transcription factor 3)
- GNB1 (G protein subunit beta 1)
- LAMA5 (laminin subunit alpha 5)
- PRKCA (protein kinase C alpha)
- NFKB1 (nuclear factor kappa B subunit 1)
- DDX5 (DEAD-box helicase 5)
- TBC1D8 (TBC1 domain family member 8)
- EEF2 (eukaryotic translation elongation factor 2)
- ABTB2 (ankyrin repeat and BTB domain containing 2)
- RBM5 (RNA binding motif protein 5)
- AREG (amphiregulin)
- ITGB4 (integrin subunit beta 4)
- RNASEH2A (ribonuclease H2 subunit A)
- NT5E (5'-nucleotidase ecto)
- AHNAK (AHNAK nucleoprotein)
- LGALS12 (galectin 12)
- ANXA4 (annexin A4)
- PODXL (podocalyxin like)
- OXSR1 (oxidative stress responsive kinase 1)

Decreased expression (100):
TAF1D PTMA GOLGA4 CENPF SMYD3 VIM TPX2 TXNRD1 TOP2A NUCKS1 ANLN YBX3 NAP1L1 HNRNPA2B1 SMC4 WAC CKAP2 GAPDH HNRNPH1 RBM39 ANKRD28 CXCL8 NUP58 PDE4D PNISR
CLTC PUM2 CALM2 APOLD1 NF1 PRR11 ITCH GBE1 KIF4A EIF1 ASPM ATM GNAS ZNF609 DIAPH3 MBNL1 SPAG9 NKTR VDAC1 DEK GOLT1B AP3B1 PICALM MKI67 CBFA2T2
ZNF292 CANX ECT2 MORF4L2 GAS2L3 TM9SF2 SGO2 TBC1D5 CKAP5 HNRNPU LRPPRC MRE11 KIF5B CEP57 SOD2 NOP58 KMT2A PHLDB2 MIS18BP1 IARS1 KIAA1328 TCERG1 SKIC3 SNX14 SSH2
CCDC88A RB1CC1 CLINT1 CALU ARHGAP5 LMNA INVS TMCC1 TAS2R14 KIAA1958 RPLP1 SRP54 PPP6R3 PHF20 TMEM245 CHD1 NSD2 SRPK2 TAX1BP1 KPNB1 RSF1 OGA TPT1 AP2B1 NBEAL1

Gene set: Tofacitinib (citrate)_SW 1271
Tofacitinib (citrate) perturbation in SW 1271 cell line (Tahoe Therapeutics)
